# APTX

Organism: Homo sapiens
Source: Harmonizome dataset CM4AI KOLF21J CRISPRi Gene Perturbation Atlas
Set type: gene perturbation
Association: gene-gene perturbation associations by differential expression of gene A following perturbation of gene B
Measurement: gene expression by RNA-seq

aprataxin. This gene encodes a member of the histidine triad (HIT) superfamily. The encoded protein may play a role in single-stranded DNA repair through its nucleotide-binding activity and its diadenosine polyphosphate hydrolase activity. Mutations in this gene have been associated with ataxia-ocular apraxia. Alternatively spliced transcript variants have been identified for this gene.[provided by RefSeq, Aug 2010] (NCBI Entrez Gene Database, 54840)

Increased expression (279):
OR2A1 UGT1A8 RASSF10 IQCJ ADTRP GSTM5 TMEM100 SHC2 LYVE1 SSTR4 MYOM3 HCRTR2 FBLN7 TRIM15 TNFRSF6B ISM2 DPF3 FAM153A C7orf78 KLHL35 FABP9 PDILT FGF22 SCGN PI15
SLC46A2 SLC16A11 ADGB TRPV3 RFX6 TAS2R13 TAS2R10 CAPS ATP1A4 OVCH1 SP6 GYS2 FAM181B ITIH2 KIAA1755 NR4A2 PNOC COPZ2 CYP4F12 SFTPB GSG1 GUCY2D LRRC10B TMEM217 RGPD4
MOGAT2 KHDC3L DLX4 TMEM89 CCDC38 CLCF1 SPATA31H1 STMN4 FMO1 PDF SLC2A7 TTR CNGA4 WNT9B ZAR1L FMR1NB VCX3A CLEC17A OR10K1 ELOVL3 RCVRN CIMAP1C PRRT1B LOC122526780 GNG5B
TMEM272 TMEM270 VXN H3-3A TWNK GIPC1 YIPF7 LTB4R2 ALKBH5 BARX2 CCR6 FAM43A MAGEB1 VIT CCDC13 WDR38 DMP1 OASL PCDHA1 FOXD1 RAB44 ACTL10 IL31RA CALCA TACR2
GLIPR1L2 GJD2 INSRR MYOC OR2L2 CREB3L3 MRS2 ZNF773 TLR5 DMBX1 TMCO6 ACTL8 CNTN2 ZNF471 LCN1 ADAM2 TRADD HKDC1 SPATA4 SLC6A13 TAF7L CDH10 MAB21L3 ODF1 EVPLL
MUC19 ANKRD61 DPRX KCNC2 NGB APOH TFAP2A DNAJB13 SOWAHD APLNR GRIN1 ZNF703 EDN2 CEBPE THTPA HOPX C8orf89 SPMIP10 PFN3 ORM2 ORM1 C1orf105 MSMP RASA4 LAMB4
FKBP1C C22orf31 DLEC1 LRRC24 PHOX2A CDH22 CDH26 KLK6 UTS2B OCM CRYBA1 RBM24 VAV1 DLX5 DAPL1 CA5A DAW1 SOSTDC1 LYPD4 ITGAL NTSR2 AMER2 C9orf50 OR52I2 PGPEP1L
PADI1 TEX35 SLITRK1 CEP72 RNF224 GRAPL GRAP2 ZBED6 SULT1C3 TRPM8 PTGDS ANKRD30B RASGRF1 FCN3 CHTF8 TPH1 RBP3 ADAMTS18 SCIN ACADL DMTN PITX1 BTBD16 MRGPRX3 RNASE6
CCNI GOLIM4 SERP2 SYT13 VWC2 ATPAF2 UPF3B H4C1 NOXO1 ERI1 DNTTIP2 PTTG1IP SURF4 PAPLN TBC1D7-LOC100130357 GPATCH4 ADRA2A CD86 KASH5 TMEM151A VSTM2B FABP5 TTLL2 LRRCC1 ABT1
CHST15 RAPGEF1 SEMA4D USB1 NFU1 DAP UFM1 PDE4A PDXP CHKB ATP5F1B CFL1 CEP164 PF4 GDPD1 PTRHD1 CDK5RAP3 ICMT ZBTB21 TSPYL4 COX7A2L IRAK1 PGAP4 RBIS ACTMAP
KHDC1 TBC1D1 ST3GAL2 RPL15 DCLRE1A DCAF11 CEP89 VIPR1 ERLEC1 COA4 MAP7D1 MAP3K2 PKP2 TBC1D2 PHOSPHO2-KLHL23 FBXO36 CTNNBL1 RMC1 TRIP13 MKX NACC1 DEPTOR TAF9 HSP90AA1 BNIPL
PCBP2 ZNF808 ZNF440 ELOB

Decreased expression (135):
CIROZ, CD68, SLC44A4, MMP21, BFSP2, BARX1, ATP2A1, PNLDC1, WNT5A, TNMD, IFITM10, KCTD9, GABRA1, ASAH2, ZNF730, MTHFSD, MGAT5B, SLC24A5, RGPD1, LCN10, STRIT1, SPICP3, CACNG2, FAS, TAB1,
MBD5, LBHD1, FER1L6, PLAGL1, HEATR9, IGLON5, PTAFR, CACNA1F, KSR2, TNFSF13, TAL2, PER2, PLA2G4B, SLC13A5, RBM20, RIBC1, FGR, CHRNA4, SFRP4, SLC25A35, FCER1G, RPA4, PCDH19, MMAA, TCIRG1,
UNC5A, GABRR2, PCDHGA7, COL17A1, ERICH6, SH3RF2, EVI2B, OVGP1, COL6A3, MRPS23, GLYCTK, GNG10, SNAP23, FARP1, ITLN2, NUDT6, CCDC62, INPP5J, CERT1, BCKDHB, RHBDL1, ACOT7, ZNF529, TCEANC2, SLC37A3,
NHERF1, TMEM101, PTPRU, RCOR1, ENOSF1, BORCS8, NOAZFP, CNTNAP2, CYFIP2, CENPQ, TRIB3, CRY2, LSM14B, ATXN10, PDE4D, DUSP19, PLCG1, GPR161, PLPPR2, CD177, SPINK8, YME1L1, LRMDA, SLC1A1, NAV2,
PSMC1, BIK, TSPAN10, PROKR1, OCA2, ELMOD1, MGLL, ZNF300, IMP4, GSTM2, GPER1, C10orf95, PRKRIP1, TMEM135, LTBP1, KNL1, MTHFR, TNFRSF10C, APBA2, PDXDC1, SETD7, MRRF, DOC2A, TBC1D24, EFNB2,
C2CD5, RABGAP1, GNA14, FBXL13, TUG1, ARHGEF35, OR3A2, EDA, ERCC2, TRPC4AP
